# RPS6KB2 knockdown 96h PC3

Organism: Homo sapiens
Source: Enrichr library L1000 Kinase and GPCR Perturbations
Set type: genes differentially expressed after knockdown, knockout, mutation or overexpression of the named gene
Resource: https://clue.io/

Up-regulated or higher (300):
AAMP, ACAN, ACTR2, ADAM10, ADAMTS7, ADAMTS9, ADGRB2, ANKHD1, ANTXR1, ARHGEF16, ARHGEF3, ARR3, ART3, ARVCF, ASPH, ATF6, ATP10A, ATP1A3, AVPR1B, BAMBI, BCAN, BRD4, BRF1, BSDC1, BTBD7,
BTNL2, BTRC, CA5A, CACNA1I, CACNB2, CALD1, CAPN5, CBARP, CBL, CCDC40, CCDC82, CCDC9, CCNG1, CCR3, CD101, CDK13, CDKN1A, CDS1, CHAD, CHIA, CHTOP, CIC, CLEC16A, CLTB, COL11A1,
COX5A, CRB1, CRKL, CROCCP3, CSNK1A1, CSPG5, CXCR5, DCAF4, DCLK2, DDIT4, DEF8, DGCR6L, DLGAP2, DNAAF11, DRC4, DRD4, DUOX2, DUSP22, DUSP4, DUX4L8, EEF1B2, EIF4H, ELMO3, ELOVL5, ENTPD3,
EPN1, ERBB3, ESR2, FAM182B, FAM215A, FBXL18, FGF22, FKBP8, FRAS1, FURIN, G3BP1, GABRD, GAGE1, GAL, GATA2, GFRA2, GHRH, GLRB, GMEB2, GMPPA, GNL1, GNRH2, GPATCH4, GPR6, GRIA3,
GRK2, GUCY1A2, GUCY2F, HCFC1, HCN4, HES1, HLCS, HMGA1, HNF1A, HSPBP1, HTR1A, HTR1E, HTR7, HTRA1, IBA57, IL18BP, IMMT, INSIG2, ITIH2, KANSL3, KAZN, KCND3, KCNQ2, KCTD7, KDELR1,
KIF13A, KIF17, KMT2D, KRT19P2, KRT34, KRT38, LAPTM4A, LCN1, LOC440792, LOC730227, LSS, LYPLA2P1, MAMLD1, MASP1, MAST1, MAU2, MELK, MEP1B, MIA, MINDY2, MTF1, MTOR, MUC1, MYBBP1A, MYBPC3,
MYC, MYCT1, MYH13, MYL7, N4BP1, NAALADL1, NBEAL2, NCLN, NCR1, NEURL1, NFIL3, NFKB2, NGLY1, NMUR1, NOTCH1, NOVA2, NPDC1, NPPB, NUMA1, NYX, OPCML, OPRL1, OR1G1, OR2H2, OSBPL2,
OSBPL7, P2RX3, PABPC3, PAX7, PDCD6, PDE1C, PDE6B, PDGFA, PFKL, PHGDH, PIK3C2B, PKP3, PLPP2, PLPPR1, PNMA2, PRAMEF10, PRDM16, PRR34, PTP4A2, PTPN13, PTPN3, PVT1, R3HDM1, RAB23, RAB35,
RABGGTB, RARA, RASGRP2, RBM41, RCC1, RFX1, RGP1, RGR, RGSL1, RHBDF1, RNF186, RNF31, RPL13, RPL13P5, RPL14, RPS9, RS1, RUBCN, RUNX1, SAMD4B, SART3, SCAF8, SCN1A, SERPINA1, SH3PXD2A,
SIAH1, SIGLEC6, SIK3, SIPA1L1, SIX6, SLC16A8, SLC26A1, SLC38A7, SLC6A9, SLC8B1, SLC9A1, SMARCE1, SNAI1, SOHLH2, SOX13, SPAG11A, SPAG8, SPDEF, SPIDR, SPP1, SPR, SPTBN5, SSUH2, STAB2, STOML2,
SYT5, TADA3, TBXA2R, TCF20, TDRD1, TERT, TIMM44, TLX2, TMEM164, TNNT2, TRADD, TRBV10-2, TRIM31, TRIO, TRMT1, TRPM4, TRPV5, TSPAN13, TSSK2, TTF1, TTLL4, TTPAL, TUBGCP2, TUT7, UBAP2L,
UBE2A, UBE3A, UNC13A, UNC5B, VARS1, VDAC2, VPS33A, VPS35, VWA7, WASHC4, WDR45B, WRNIP1, WWP2, XYLB, YIPF6, YTHDC1, YWHAH-AS1, ZBTB5, ZC3H15, ZCCHC14, ZER1, ZFR2, ZNF208, ZNF304, ZNF562

Down-regulated or lower (300):
AAAS, ABCA4, ACAP2, ADAM2, ADAMTS20, AHCYL1, ALG13, ALK, AMPD2, ANGEL2, ANKRD46, ANKS1B, AP4S1, APOO, APPBP2, ARHGAP15, ARID4B, ARMCX2, ARMH3, ASB9, ATOX1, ATP6V0A2, ATP6V1D, ATXN7L1, BAD,
BCL7B, BIRC5, BLMH, BLVRA, BNIP1, BRD3OS, C11orf68, C1orf35, C22orf31, CACNG1, CALM1, CAMKMT, CAPN7, CARTPT, CCDC106, CCNB1, CCNB2, CD207, CD36, CDK1, CDK4, CDKAL1, CENPE, CENPM, CHD2,
CKM, CLDN6, CLPX, COA7, COG2, COX10, CRYBB2P1, CRYGA, CRYGB, CSTF1, CTNNAL1, CTSA, CTSL, CUTC, CYLC1, DCK, DDI2, DDX23, DHODH, DHX30, DLG4, DMP1, DNM1L, DPYSL3, EEF1G,
EXOC6B, EXOSC10, FAAP100, FHL2, FKBP15, GABPB1, GALK2, GCAT, GFRA3, GINS3, GNAT1, GNG11, GPATCH1, GPR27, GPX5, GRIK2, GSTCD, GTF2E1, H4C11, H4C4, H4C6, HBBP1, HCFC2, HERC3, HNRNPUL2,
HOXA2, HPN, HTR2C, HTR5A, ICMT, IDH3A, IFNA10, IFRD2, INSL4, IRF4, ITGAE, ITGB5, KCNE1, KIDINS220, KIF2C, KLF1, KLHL9, KRT13, LAIR2, LBR, LCP2, LDHB, LIN7A, LMF2, LOC284244,
LRP8, LSM12, MAGEH1, MAN1A2, MAP2K6, MAX, MBIP, MCM10, MECR, METTL2B, MGAT4C, MIEF1, MIS12, MLH3, MPHOSPH9, MRPS16, MRPS7, MSH6, MSR1, MTMR8, MYF6, MYH2, MYO19, MYO3A, MYOZ3,
NAB2, NEIL3, NET1, NFATC4, NFYB, NIPA2, NIPSNAP1, NKX2-5, NLGN1, NRG2, NRTN, NSFL1C, NSMCE4A, NUBPL, NUCB2, NUDT18, NUP107, OBI1, OGFOD2, P2RX6, PAGR1, PARVB, PBRM1, PCCB, PCNA,
PCNX4, PDK2, PDX1, PF4V1, PGAP6, PGP, PGRMC1, PIP4K2B, PITX2, PLA2G6, PLOD2, PMS2P3, POLR2I, PPIAL4A, PPP2R2D, PPP2R5A, PRDM9, PREB, PRM1, PRPF31, PRUNE1, PSMC1, PSMC2, PTCD3, PTPN22,
RAD51AP1, RAD51D, RAE1, RASA1, RCC1L, RHOT1, RIOK2, RNASE3, ROBO4, ROPN1B, RPA1, RPL23, RPL34, RPN1, RPS15, RPS6, RPS6KA6, RRAGB, RWDD2A, SAGE1, SAXO6, SCLY, SCRN1, SGCB, SH2D2A,
SIL1, SIRPB1, SIRT5, SKIC3, SLC11A2, SLC25A17, SLC2A6, SLC35E2B, SLC5A6, SLC66A1, SLC8A1, SMAD4, SMARCAL1, SMC1A, SMIM8, SNRNP35, SNTB2, SNX16, SOCS2, SPHK2, SRRD, STAU2, STMN1, STRADA, TACO1,
TADA2A, TAF1A, TAF5, TAPT1, TCTN1, TDRD3, TFAM, THAP11, TIMELESS, TIMM22, TMED1, TMEM242, TMEM94, TMPRSS6, TNFSF11, TNIP3, TOMM70, TRAF3, TRIM5, TRPC7, TSFM, TSHR, TSPAN4, TTC12, TTC33,
UBA3, USH2A, VPS28, VWA8, WDHD1, WDR41, WSCD1, XRCC1, YIPF1, YKT6, ZBED8, ZBTB14, ZFAND5, ZFP64, ZKSCAN4, ZNF235, ZNF282, ZNF318, ZNF35, ZNF45, ZNF507, ZNF706, ZNF767P, ZSCAN26, ZWINT
